BRD-K83139520
Homo sapiens, Harmonizome dataset LINCS L1000 CMAP Chemical Perturbation Consensus Signatures

Set type: small molecule perturbation
Association: gene-small molecule associations by differential expression of gene following small molecule perturbation
Measurement: gene expression by L1000 assay

Increased expression (224):
SGPL1, AKAP8, APOLD1, GSTCD, SEC24C, PSME3IP1, BEX1, ENTPD4, RPL37, PEX12, SUPT7L, TCN1, FZD1, SETD6, RABEP2, JADE1, ZHX2, SALL2, CSTF2T, SLC24A1, GSTK1, KBTBD2, AMPH, MOCS1, LINC00667,
BAZ2B, MSANTD2, UNC45A, PIK3C2B, ADGRL3, PCDHA9, RPL6, ZNF268, MAP2K5, RPRD2, MTMR9, FMO4, LSM5, COX7C, GAS7, TTC31, LEPROTL1, PHLPP1, MAU2, NUP93, ADCY1, ARAP2, SLC19A3, PDE1A, FAM174B,
DNAJC24, MAGI1, PDCL, TGFB3, LRCH3, MINDY1, CREBL2, CNNM2, RGL1, RTN1, SEC31B, GJA4, VPS13C, VSIG10, AGA, BIN3, FZD5, PTBP2, FAHD2A, ZNF236, ETV1, NBEA, ZNF839, LRCH1, LPAR2,
ZNF770, ATP9A, ITIH5, ACKR3, CHD9, CCSER2, C1S, WDFY3, SP2, SLC12A7, ATP9B, SNCAIP, ZNF764, NFYC, COQ7, ASXL2, LSM6, DCP1A, NACA4P, C2CD5, RNF122, ARHGAP15, SLC38A7, NUDT4, NCALD,
TPK1, GABRG2, STRADA, TMPRSS11E, HDAC4, PAEP, KCNK1, EXOG, RPS27A, ING3, PMCH, LIG3, R3HDM2, NOP14, GTPBP8, AKAP10, PIEZO2, LYPD3, INTS9, SHLD2, JMJD1C, POU2F1, PLGRKT, THSD7A, ZNF84,
PPP2R2B, RXYLT1, ANGEL2, TSEN2, PTPN2, PRDM10, SYNRG, RPS27L, CFH, CX3CL1, PYROXD1, LAMA2, CRYBG3, TRIM66, CERS6, ABHD14A, FBXO21, NDE1, DCUN1D1, GATAD1, NOP53, SLAMF8, ZNF8, CCDC92, DDX5,
DNPEP, ACOX3, KCNJ2, SIRT1, PPP1R11, NAB1, GAD1, LETMD1, HFE, RBM48, KIF5A, PCBD1, SEC24A, SMAD3, CTSK, MTHFSD, ZFP30, COX11, GOLGA1, PDLIM1, CCKAR, SLC38A6, C6orf47, MRTFB, CPEB3,
CTC1, MAGI2, ZBTB44, CDS2, TGIF1, ZNF14, CREBBP, NUDT13, RBM23, RPL15, HOXA10, PPFIBP2, ZSCAN16, MAN2C1, NRIP1, MLYCD, ZNF767P, BRAF, ANKRD40, POP5, CDKN1B, SLC35D2, TIAM2, PER2, ADGRG2,
RAB6B, VPS52, NPAT, CILP, RPS15, P2RY6, DRC8, CCDC93, PAPOLG, KARS1, SLA, ELMO1, EPB41L3, DSC2, COL5A3, BMPR1A, FTO, SOBP, CXCL14, TBC1D19, BATF, OPRPN, BCOR, RNF39

Decreased expression (253):
KDM5B, RAC2, LLGL1, PROP1, ADISSP, B4GALT1, GFI1B, ITGB6, HDAC2, RNF114, AKT2, OTUD7B, UCP1, GHRH, CAV1, YKT6, DNM2, PPP1R2C, POLR2L, UBE2S, GTF2A1, PKD1, NIPAL3, EHBP1L1, OSM,
IL23A, PRAMEF11, HNRNPUL2, TRIM46, RGS10, RAB30, SAC3D1, SEC13, PORCN, P3H2, TGFB2, MIR600HG, MYH15, PACC1, SMG7-AS1, AMBN, HTR6, GUK1, H1-2, EXTL1, ACTN3, KCNQ4, RAB5C, EHF, SERTAD2,
LNPEP, LRRC59, CBR1, COX6A2, NTN3, RS1, AKAP17A, ANKRD27, U2AF1, AP1S1, CD300C, CARS1, TMOD3, ACTN1, ST6GALNAC4, OBSCN, PMM1, APBB1IP, TEF, WNT5B, PFDN6, ARHGEF28, RGS14, SLC1A5, PPAT,
ERN1, MICA, ELK1, CFAP298, AFF4, PEA15, ASIC3, KDELR2, BET1L, RRAGA, GRK2, DLST, AP2S1, CDC37, FOXE3, MALT1, EIF5A, SLC14A1, ATP2C1, TFAP2B, VASP, CAPZB, GYS1, PLA2G5, MTSS2,
SELENOW, PARVA, SH2D3A, HIF3A, DRAP1, MTA2, CCDC85B, MGAT5, COTL1, CNKSR1, ILK, TOMM40, EPB41, PTK7, CPNE7, CLDN9, CAPRIN1, GART, TACR3, PDCD5, SGCA, ANXA6, PTPRJ, RGSL1, OSTF1,
ADAMTS7, CASS4, TP73, TNNC1, FOLR1, PIEZO1, CXCR5, PTTG1IP, CCR3, ALPG, EIF2S2, RSU1, TPM4, CACNA1C, FUT7, CR1, TARDBP, HIPK3, GNB2, PNOC, RABEP1, TPD52L1, ISOC2, PITPNM1, TNFRSF10D,
PDAP1, PLPPR2, POLB, SSBP3, GPR68, AHCY, HRAS, ANKRD2, PTBP3, HIRA, GIPR, GFPT1, AVPR2, SLC7A5, CADM4, CSNK1A1, CD2AP, P4HB, PEX16, IGFBP3, MT3, ISG20L2, TCF21, TMED9, SOCS2,
SH3GLB2, GALNT3, POLR1C, YME1L1, PFDN2, NFIX, GLRA3, SMU1, APOBEC2, EYA3, ATP2A1, STX10, ZFPL1, PADI4, LRIT1, TOP1, ANGPT1, KCNK2, SMARCA5, CA7, DGKZ, RPS6KB2, GUCA2B, CAPN1, RIPK4,
NTN1, ILF2, CLK3, NUP160, HSPB3, USP34, LTBP1, SSNA1, TUBGCP2, EDF1, UXS1, RGR, HLA-E, CTNNBIP1, MAFK, TBX4, UCP3, PRELID3B, TPM2, SLC6A9, FHL1, AK2, OR7C1, URI1, FLNB,
GPC1, TNFRSF12A, KCNH2, CTNND1, CCND3, FLNA, MAX, LRRC42, LSM14B, CSF2RA, TP53AIP1, STK4, ST3GAL5, S100A3, PDE7B, SLC20A2, NKX2-5, YIF1A, FBXO24, BARX1, KCNG1, MLF1, RAD23B, NT5E, PYY,
LIMS2, ELOA2, PIP5K1A
